AA-46-GL76_0.1uM
Homo sapiens, Harmonizome dataset NIBR DRUG-seq U2OS MoA Box Gene Expression Profiles

Dose=0.1uM, Chloroquine, Apoptosis Inducers;Thiamine uptake inhibitor targeting SLC19A3 (Novartis, 2719)

Link: https://pubchem.ncbi.nlm.nih.gov/compound/2719
Set type: drug perturbation
Association: gene-drug perturbation associations by differential expression of gene following drug perturbation
Measurement: gene expression by RNA-seq

Increased expression (247):
FKBP1A PKIG NDUFA11 ARF1 OAZ1 COX8A CD300E VKORC1 RPS15 TUBB RNPEP RPL37A LGALS1 CSNK2B TIMP1 TIMM17B OLFML3 C12orf57 IMPDH2 APEH PRAF2 RPL28 LMNA CDC20 RRP9
PRRX2 MICOS13 FTL HSD17B10 RPS18 PCOLCE UCK2 SSNA1 MCM6 SEC61A1 MAPK12 KRT17 TBCB CENPM PHPT1 RHOG FAAP20 POLR2L SNRPB ZNRD2 AP2S1 SERP1 MFAP2 RPS5 EIF5AL1
BCAR1 VAPA LBHD1 VPS28 NDUFB10 RPS14 SLC35D4 AXL RPS16 MCM4 GRINA SNX8 CTSA KRT80 ECI1 PNPLA6 PAFAH1B3 PLEC WASF2 FAU PTOV1 SSR4 COA8 RPL18 SNRPD2
POGK RPL15 FXYD6-FXYD2 INSC GNG5 RAD9A NDUFA3 AGTRAP MVP SAP30BP TRAP1 LSM7 COX5B ATOX1 RPL18A RABAC1 ARC GAPDH MZT2B STXBP5L COX6B1 SPATC1L CAVIN1 CORO1C FES
SCAND1 DLGAP3 PKMYT1 YIF1A MYL12B CIB1 NDUFS7 PRPF38B NUCB1 TINAGL1 LINC02762 FSTL3 TIMM8B HMGA1 PHLDB1 P4HB PEF1 GSTP1 NDUFB7 RPSA UBXN1 TIMM13 A1BG BCL7C CALR
NDUFV3 PEX39 SELENOW THOC6 AKT1S1 CPNE1 PPP1CA HYAL2 PPP1R35 NAA10 EIF4EBP1 MLF2 ARF5 PFN1 TAGLN TMEM109 HSPB1 MED16 BOK MBOAT7 SLC75A1 MYPOP SELENOM S100A9 RPLP2
TNIP1 CIAO2B TMEM214 METRN C1orf198 PMM1 FKBP1C NDUFA7 PEX14 RARA FAM50A UQCR11 NDUFA13 C19orf33 PSORS1C1 C19orf81 UBA52 IDH3G KCTD2 NLRX1 ZYX NF2 UNCX HSD17B11 TUBG1
GPC1 CDC34 PLXNB2 AP1S1 RPL41 POLR2E MT1E MYLK3 GNA11 NTMT1 ATP5F1D TMEM160 APRT LRRC75A DPM3 MAP7D1 SEMA7A CENPB CNPY3 IFITM3 TAGLN2 HDLBP ASPSCR1 CD151 ATP5ME
EPHB3 NAA38 PSMB3 HCFC1R1 PPP1R9B PSMB6 PAXX PCSK7 TMEM9 PDZD2 ATP13A2 AURKAIP1 TMEM147 NPLOC4 REEP2 LRP3 ARHGAP1 S100A6 LAMTOR1 FZD9 POLR2F PPP6R1 FAM110A BLVRB MICALL1
STOML2 MPG CCND3 EDEM2 NCSTN DGAT1 PDLIM4 UBB ZNF740 MYL9 EGFL7 FDX2 GIT1 SRMS ERI3 ZDHHC24 HIGD2A METTL16 KIF22 RPS27 ZSWIM8 UCK1

Decreased expression (600):
ACTG1, PRAME, TMA7, RPL3, YBX3, SNRPA1, EIF3L, LAMTOR5, EEF1D, TARDBP, RPL27A, TACC3, PTMA, TPT1, RPL5, SOD1, RPL12, RPS4X, RPS23, MTCH1, RAN, EEF1A1, CCT6A, NDN, PABPC4,
HNRNPD, TUBB6, CANX, PSMB5, TAF7, CALM2, CDK4, PGRMC1, TWF1, DNAAF5, GLRX5, HNRNPAB, COTL1, RPL34, DYNLL1, CLNS1A, ALKBH3, MAGEA11, GNAS, ATP5PF, CHCHD1, SSRP1, RING1, TSPAN31, EIF4G2,
EIF1, SEC61B, TPM1, LAPTM4B, ANKRD40, PARK7, ACTN1, HDDC2, SIVA1, NACA, KIAA1191, TMED10, RPL23, SRSF3, SEPHS1, LAYN, RPL4, CITED2, ARPC2, KRT10, CLPTM1L, CEP76, NFKB1, RBMS1, COX7A2,
RPS20, DBI, CRELD2, TRA2B, RPS12, NBEAL1, E2F4, RPS17, STMN1, RPL7, COMMD6, MCM3, RPS8, FAM162A, LRRC37B, RPS26, HNRNPA2B1, SMIM10L1, BTG2, BEX2, COX6C, RTF2, ATP5MC3, NSMCE2, RPS27A,
FSTL1, ILF2, PFDN1, PINK1, EID2, CEBPG, ATG3, VMA22, SRP14, UBE2D4, HNRNPM, COX5A, MPC2, PPIA, ANXA1, TSEN34, MCL1, DST, S100A10, RXRA, MRPS27, TUBA1B, DNMT1, STRN, TPX2,
MYCBP2, UGDH, RPS13, HSBP1, PGK1, RPL9, RPL39L, TOMM34, FADD, SRSF1, BCL7B, RPL6, PPIF, MRPL15, SLC25A3, ARL6IP1, ACTR2, SNRPC, MTPN, MAP3K7CL, VPS72, GTF3A, MRFAP1, SUMO2, NUDT15,
EIF2B2, HNRNPA1, BTN3A3, DDX54, RBM12, TOMM5, SEH1L, PSMD8, CHCHD2, DSN1, NME1-NME2, RRM2, MAGEA4, UNK, MAGED1, MYL12A, ST13, KHDRBS1, MRPS11, COX20, SMIM12, CLCC1, CSTF1, SPATS2L, RPS6,
MRM2, REXO2, RBBP7, BEX3, CCZ1B, LDHB, TAF9, CYCS, JPT2, PSMD9, FBXO9, ISCA2, FECH, DNAJB6, GNL3, FAM168B, PGM1, DDX5, SELENOK, LSM1, TMED3, RPS7, HNRNPDL, RPS3A, ACAA1,
DNAJA1, NAIF1, RBPJ, HSPE1, SPPL2A, PRIM2, FKBP3, NACA2, SERINC1, TAF11, FBL, ARPC3, U2SURP, COMMD7, CCDC152, GID8, CDKN2C, FOXD1, VCP, CYP26B1, PUM2, WBP1L, RRAS2, PXMP2, ARPC1B,
SND1, MAGEA3, MPV17L2, UBE2L6, USP36, FBXO7, PPP2R2A, MYEOV, RPL19, MAPK1IP1L, SRSF9, MRPS17, NFKBIA, MTHFD2, PDCD6IP, SUN3, PSMG3, EMC8, HINT1, CEP85, GINS4, FHOD1, HERPUD1, ABHD8, CCDC51,
UGP2, DCUN1D2, RPL30, CBX1, TXNL4A, CDKN2D, CPA5, DDB1, SDR39U1, WBP11, MRPS7, PDIA6, C1orf122, MELK, DCAF4, RUSC1, RPN2, DNPEP, FHL2, PDCD2, GRB10, ARPC1A, HAUS8, UBL4A, PFN2,
PDIA3, SKP1, ANP32B, CCT3, STAM, ILF3, TCEAL4, HOXC6, HDHD5, LSM10, PAFAH1B1, CNOT7, PCLAF, CCT2, RSL24D1, DHRS2, RNF7, CREB1, POLR2B, JTB, LSM5, TYMS, NOAZFP, WASHC5, MAGEF1,
SS18L2, GOSR2, ASIC1, PHLDA1, NCBP2AS2, POTEF, GTF2B, RNF167, GPT2, ANXA2, OTULIN, SAC3D1, TMEM164, PTTG1IP, RPL8, MAGEA12, CRTC1, EZHIP, ARAF, FTH1, ZNFX1, CENPS-CORT, ATAT1, NELFE, UQCRH,
EIF3F, MSMO1, NPC1, ELAVL1, HNRNPA0, B2M, PLEKHA8, RTL8B, TCTA, ENC1, UQCRQ, ANXA7, ELP2, MAP1B, DENND5B, ITGAE, PSMB4, REXO5, TENT4A, MRPS16, RXYLT1, TMEM200C, FAM156B, RPS27L, RACK1,
PIF1, TOR2A, SACK1D, REEP3, RNF20, COA4, SURF4, RPL26, KTN1, CAP1, COMMD3, MSX1, KIAA1671, EIF3J, B4GALT5, MRPL18, RPLP0, MRPS35, APOBEC3B, COA1, PLPBP, DPY19L1, PRPSAP2, SDF2, CNDP2,
APOLD1, CCBE1, YAE1, XPO1, PKIB, EBNA1BP2, PEA15, PNMA1, UNC50, FAM32A, GSK3B, MRFAP1L1, ATP5PB, HDAC6, LSM3, TXNDC5, RND3, ACAA2, BAG2, SNRPD3, CAPN2, SLBP, FYN, CYTH3, EIF3B,
LRRC42, GTF2A2, HACD3, TMEM186, KCNH8, ACOT9, BOLA3, FNBP1, HSPA12A, SLC66A2, SEC13, TUFT1, RBM10, STYX, LMAN2, CDH2, BORCS8, MAPK1, UBE2G2, SDHC, ZSCAN18, ZDHHC16, PPP6R3, FOSL2, ASRGL1,
GSPT1, NDUFB2, SLC39A14, NUP62, CMTM3, NNMT, PRDM11, HSPA5, ZPR1, TRIM35, MIOS, IDS, MAPK8, TIMM9, PABPC1, TMX1, CUTA, SAMD1, HIRA, FEN1, YWHAE, PACSIN2, RPL10A, TOP2B, SRP54,
MASTL, SEPTIN9, MAP3K4, ZNHIT3, SELENOT, HSPA9, HEXIM1, HNRNPF, ATP5MG, COPS3, HERC2, PSMC5, TRIR, CENPW, RIC8A, TRAM1, EWSR1, SLC2A3, ACBD6, YBX1, ABI2, SRI, USP21, CNOT3, TCEAL6,
SYNGR3, NUP42, TUBGCP5, TIMM23, SYNRG, VPS54, SMAD7, ANKZF1, RHBDF1, DCAF6, SIRT7, IFT46, FOXP1, NENF, DCAF12, MRPL48, FBXW2, MDM4, SLC25A5, ZCCHC3, RHEB, FNBP4, POMGNT2, RPL36AL, MAGEA1,
ORMDL3, ICMT, UBAP2, MTHFD1L, ARL16, TMEM11, BOD1, PJA1, TADA3, VTI1B, BNIP2, ADO, AZIN2, ATP6V1H, USP9X, MAGEH1, NME2, WDR90, CDKN3, EIF3I, MED12, LIX1L, SRP68, C19orf12, THADA,
MRPS15, RBMXL1, SF1, ASPHD1, MRPL20, HEBP1, CCDC142, NOLC1, MEF2D, KANSL3, ZNF814, STK36, WDR54, RBM18, AP3B1, MSANTD3, MAP1LC3B, C12orf43, SP100, SSBP1, DHX15, PPP4R1, PCBD1, UBA2, ATP1B3,
MRPL51, MRGBP, TRIM39, ZFAND5, TPGS2, METTL4, MPPE1, EIPR1, FRY, PPA1, SNAPC5, CCN2, AP3M1, LOXL1, XAGE1A, PPRC1, LETM1, AVPI1, U2AF2, CDC50A, AKR1B1, MESD, COX7A2L, XRCC6, TXNRD3,
SEPTIN5, LTV1, XPC, NUDT2, SMARCB1, AVL9, MOK, ALDH3A2, SIK3, NUDT5, KCNJ3, IER3IP1, PCBD2, BUB3, SDF2L1, AK5, NRAS, PTPMT1, HAX1, CCDC6, SENP2, ZNF395, SF3B3, COMMD8, USP30
